Clofarabine_NCI-H23
Homo sapiens, Harmonizome dataset Tahoe Therapeutics Tahoe 100M Perturbation Atlas

Clofarabine perturbation in NCI-H23 cell line (Tahoe Therapeutics)

Set type: drug perturbation
Association: gene-drug perturbation associations by differential expression of gene following drug perturbation
Measurement: gene expression by RNA-seq

Increased expression (100):
- HSP90AB1 (heat shock protein 90 alpha family class B member 1)
- PTMA (prothymosin alpha)
- RPS3 (ribosomal protein S3)
- NPM1 (nucleophosmin 1)
- HNRNPA2B1 (heterogeneous nuclear ribonucleoprotein A2/B1)
- KTN1 (kinectin 1)
- RPS8 (ribosomal protein S8)
- RPL37A (ribosomal protein L37a)
- RPS12 (ribosomal protein S12)
- TPM3 (tropomyosin 3)
- HSPA5 (heat shock protein family A (Hsp70) member 5)
- RPL26 (ribosomal protein L26)
- RPL37 (ribosomal protein L37)
- RPS6 (ribosomal protein S6)
- HSP90B1 (heat shock protein 90 beta family member 1)
- YBX1 (Y-box binding protein 1)
- SET (SET nuclear proto-oncogene)
- ERRFI1 (ERBB receptor feedback inhibitor 1)
- RPS27 (ribosomal protein S27)
- DNAJC5 (DnaJ heat shock protein family (Hsp40) member C5)
- EIF3A (eukaryotic translation initiation factor 3 subunit A)
- RPS21 (ribosomal protein S21)
- CSDE1 (cold shock domain containing E1)
- RPL11 (ribosomal protein L11)
- TOP2A (DNA topoisomerase II alpha)
- RPS2 (ribosomal protein S2)
- GOLGA4 (golgin A4)
- HSPA8 (heat shock protein family A (Hsp70) member 8)
- ZCCHC7 (zinc finger CCHC-type containing 7)
- HDGF (heparin binding growth factor)
- RPL12 (ribosomal protein L12)
- NAP1L1 (nucleosome assembly protein 1 like 1)
- LUC7L3 (LUC7 like 3 pre-mRNA splicing factor)
- PNN (pinin, desmosome associated protein)
- RPS27A (ribosomal protein S27a)
- HNRNPU (heterogeneous nuclear ribonucleoprotein U)
- RPS17 (ribosomal protein S17)
- EEF1G (eukaryotic translation elongation factor 1 gamma)
- PDIA6 (protein disulfide isomerase family A member 6)
- SLC2A3 (solute carrier family 2 member 3)
- RPS19 (ribosomal protein S19)
- RPL35A (ribosomal protein L35a)
- RPL36 (ribosomal protein L36)
- RACK1 (receptor for activated C kinase 1)
- RSRC2 (arginine and serine rich coiled-coil 2)
- NUCKS1 (nuclear casein kinase and cyclin dependent kinase substrate 1)
- OGA (O-GlcNAcase)
- CAMTA1 (calmodulin binding transcription activator 1)
- HNRNPA1 (heterogeneous nuclear ribonucleoprotein A1)
- MORF4L2 (mortality factor 4 like 2)
- RPL23 (ribosomal protein L23)
- WBP11 (WW domain binding protein 11)
- RPL13A (ribosomal protein L13a)
- ANKRD36 (ankyrin repeat domain 36)
- BNIP3L (BCL2 interacting protein 3 like)
- MKI67 (marker of proliferation Ki-67)
- RPL18 (ribosomal protein L18)
- BBX (BBX high mobility group box domain containing)
- RPL19 (ribosomal protein L19)
- RBM25 (RNA binding motif protein 25)
- SRRM1 (serine and arginine repetitive matrix 1)
- TLN1 (talin 1)
- RPS29 (ribosomal protein S29)
- AKAP9 (A-kinase anchoring protein 9)
- GPX4 (glutathione peroxidase 4)
- TPI1 (triosephosphate isomerase 1)
- TMA7 (translation machinery associated 7 homolog)
- EPRS1 (glutamyl-prolyl-tRNA synthetase 1)
- PRRC2C (proline rich coiled-coil 2C)
- EIF2AK1 (eukaryotic translation initiation factor 2 alpha kinase 1)
- DLGAP5 (DLG associated protein 5)
- EIF5B (eukaryotic translation initiation factor 5B)
- EEF1A1 (eukaryotic translation elongation factor 1 alpha 1)
- CANX (calnexin)
- PRPF40A (pre-mRNA processing factor 40A)
- CENPF (centromere protein F)
- CNBP (CCHC-type zinc finger nucleic acid binding protein)
- MYH9 (myosin heavy chain 9)
- GOLGB1 (golgin B1)
- RPS4X (ribosomal protein S4 X-linked)
- RPL14 (ribosomal protein L14)
- SRRM2 (serine/arginine repetitive matrix 2)
- MYL6 (myosin light chain 6)
- CEP192 (centrosomal protein 192)
- RPL3 (ribosomal protein L3)
- RAB1A (RAB1A, member RAS oncogene family)
- RBM39 (RNA binding motif protein 39)
- HSPD1 (heat shock protein family D (Hsp60) member 1)
- DYNC1H1 (dynein cytoplasmic 1 heavy chain 1)
- UBR5 (ubiquitin protein ligase E3 component n-recognin 5)
- ANP32E (acidic nuclear phosphoprotein 32 family member E)
- RPL34 (ribosomal protein L34)
- CALM2 (calmodulin 2)
- KMT2E (lysine methyltransferase 2E (inactive))
- LDHA (lactate dehydrogenase A)
- PSMA7 (proteasome 20S subunit alpha 7)
- SF3B1 (splicing factor 3b subunit 1)
- RPS10 (ribosomal protein S10)
- PRP4K (pre-mRNA processing factor kinase PRP4K)
- LDHB (lactate dehydrogenase B)

Decreased expression (100):
- GAPDH (glyceraldehyde-3-phosphate dehydrogenase)
- TXNRD1 (thioredoxin reductase 1)
- OSMR (oncostatin M receptor)
- TFPI2 (tissue factor pathway inhibitor 2)
- GRAMD1B (GRAM domain containing 1B)
- HERC4 (HECT and RLD domain containing E3 ubiquitin protein ligase 4)
- KPNA4 (karyopherin subunit alpha 4)
- THSD4 (thrombospondin type 1 domain containing 4)
- EIF4G3 (eukaryotic translation initiation factor 4 gamma 3)
- IGF1R (insulin like growth factor 1 receptor)
- PHLDB2 (pleckstrin homology like domain family B member 2)
- IMMP2L (inner mitochondrial membrane peptidase subunit 2)
- SMURF2 (SMAD specific E3 ubiquitin protein ligase 2)
- EGR1 (early growth response 1)
- RIMS2 (regulating synaptic membrane exocytosis 2)
- NFE2L2 (NFE2 like bZIP transcription factor 2)
- NABP1 (nucleic acid binding protein 1)
- NF1 (neurofibromin 1)
- VCL (vinculin)
- PHLDA1 (pleckstrin homology like domain family A member 1)
- ELL2 (elongation factor for RNA polymerase II 2)
- EXT1 (exostosin glycosyltransferase 1)
- BPTF (bromodomain PHD finger transcription factor)
- SLC38A2 (solute carrier family 38 member 2)
- PTPN12 (protein tyrosine phosphatase non-receptor type 12)
- EML4 (EMAP like 4)
- CDK17 (cyclin dependent kinase 17)
- AKAP12 (A-kinase anchoring protein 12)
- MTHFD1L (methylenetetrahydrofolate dehydrogenase (NADP+ dependent) 1 like)
- FBXO11 (F-box protein 11)
- ITPR2 (inositol 1,4,5-trisphosphate receptor type 2)
- GNB1 (G protein subunit beta 1)
- MCL1 (MCL1 apoptosis regulator, BCL2 family member)
- PNPT1 (polyribonucleotide nucleotidyltransferase 1)
- EIF2AK2 (eukaryotic translation initiation factor 2 alpha kinase 2)
- PARP14 (poly(ADP-ribose) polymerase family member 14)
- RAB7A (RAB7A, member RAS oncogene family)
- PITPNC1 (phosphatidylinositol transfer protein cytoplasmic 1)
- SPRED2 (sprouty related EVH1 domain containing 2)
- PDE10A (phosphodiesterase 10A)
- EGFR (epidermal growth factor receptor)
- LOC102724023 (glutamine amidotransferase class 1 domain containing 3B)
- DNAH14 (dynein axonemal heavy chain 14)
- PRH1 (proline rich protein HaeIII subfamily 1)
- DOCK5 (dedicator of cytokinesis 5)
- PLSCR1 (phospholipid scramblase 1)
- ITGB1 (integrin subunit beta 1)
- TANC2 (tetratricopeptide repeat, ankyrin repeat and coiled-coil containing 2)
- CSGALNACT1 (chondroitin sulfate N-acetylgalactosaminyltransferase 1)
- ZSWIM6 (zinc finger SWIM-type containing 6)
- STC1 (stanniocalcin 1)
- WNT2B (Wnt family member 2B)
- IGF2BP3 (insulin like growth factor 2 mRNA binding protein 3)
- ZNFX1 (zinc finger NFX1-type containing 1)
- PDLIM5 (PDZ and LIM domain 5)
- ZFAND3 (zinc finger AN1-type containing 3)
- TM4SF1 (transmembrane 4 L six family member 1)
- SEMA3C (semaphorin 3C)
- PHF14 (PHD finger protein 14)
- POLR2A (RNA polymerase II subunit A)
- ACTG1 (actin gamma 1)
- BICD1 (BICD cargo adaptor 1)
- USP34 (ubiquitin specific peptidase 34)
- PDE4D (phosphodiesterase 4D)
- RASAL2 (RAS protein activator like 2)
- ANKRD17 (ankyrin repeat domain 17)
- HELZ2 (helicase with zinc finger 2)
- NCOA7 (nuclear receptor coactivator 7)
- HMGA2 (high mobility group AT-hook 2)
- TAS2R14 (taste 2 receptor member 14)
- YWHAZ (tyrosine 3-monooxygenase/tryptophan 5-monooxygenase activation protein zeta)
- E2F3 (E2F transcription factor 3)
- VDAC1 (voltage dependent anion channel 1)
- CALD1 (caldesmon 1)
- SENP6 (SUMO specific peptidase 6)
- TRIP12 (thyroid hormone receptor interactor 12)
- KLF7 (KLF transcription factor 7)
- ARPC2 (actin related protein 2/3 complex subunit 2)
- ATP1B3 (ATPase Na+/K+ transporting subunit beta 3)
- PRKCE (protein kinase C epsilon)
- POGZ (pogo transposable element derived with ZNF domain)
- PYGL (glycogen phosphorylase L)
- ADGRG6 (adhesion G protein-coupled receptor G6)
- ATG7 (autophagy related 7)
- WDR70 (WD repeat domain 70)
- SLC4A7 (solute carrier family 4 member 7)
- JMJD1C (jumonji domain containing 1C)
- RIGI (RNA sensor RIG-I)
- CRK (CRK proto-oncogene, adaptor protein)
- CCND1 (cyclin D1)
- ATF6 (activating transcription factor 6)
- R3HDM2 (R3H domain containing 2)
- DDAH1 (dimethylarginine dimethylaminohydrolase 1)
- MED13 (mediator complex subunit 13)
- YBX3 (Y-box binding protein 3)
- BRAF (B-Raf proto-oncogene, serine/threonine kinase)
- ASH1L (ASH1 like histone lysine methyltransferase)
- INTS6 (integrator complex subunit 6)
- SETX (senataxin)
- CLDN1 (claudin 1)
